Set: CPD002 MCF7 6H-ciclopirox ethanolamine-10.0
Species: Homo sapiens
Database: Enrichr library LINCS L1000 Chem Pert
Set type: genes differentially expressed after treatment with a drug or compound
Resource: https://clue.io/

Up-regulated or higher (71):
- AASS (aminoadipate-semialdehyde synthase)
- ABCA4 (ATP binding cassette subfamily A member 4)
- ACVR1 (activin A receptor type 1)
- ADCY2 (adenylate cyclase 2)
- ADH5 (alcohol dehydrogenase 5 (class III), chi polypeptide)
- AGER (advanced glycosylation end-product specific receptor)
- APC2 (APC regulator of Wnt signaling pathway 2)
- APOC4 (apolipoprotein C4)
- ARHGAP35 (Rho GTPase activating protein 35)
- ASGR2 (asialoglycoprotein receptor 2)
- ASH1L (ASH1 like histone lysine methyltransferase)
- ATRX (ATRX chromatin remodeler)
- B9D2 (B9 domain containing 2)
- BIRC2 (baculoviral IAP repeat containing 2)
- BRAP (BRCA1 associated protein)
- BRCA2 (BRCA2 DNA repair associated)
- BZW1 (basic leucine zipper and W2 domains 1)
- CCNB2 (cyclin B2)
- CEP76 (centrosomal protein 76)
- CNPPD1 (cyclin Pas1/PHO80 domain containing 1)
- COLGALT2 (collagen beta(1-O)galactosyltransferase 2)
- DCAF11 (DDB1 and CUL4 associated factor 11)
- DCK (deoxycytidine kinase)
- DNAH3 (dynein axonemal heavy chain 3)
- DOCK9 (dedicator of cytokinesis 9)
- EDDM3B (epididymal protein 3B)
- EIF3M (eukaryotic translation initiation factor 3 subunit M)
- EPHX2 (epoxide hydrolase 2)
- EPS8L2 (EPS8 signaling adaptor L2)
- ERAL1 (Era like 12S mitochondrial rRNA chaperone 1)
- FAIM (Fas apoptotic inhibitory molecule)
- FBXL12 (F-box and leucine rich repeat protein 12)
- FLJ42627 (uncharacterized LOC645644)
- GABRP (gamma-aminobutyric acid type A receptor subunit pi)
- GADD45B (growth arrest and DNA damage inducible beta)
- GET1 (guided entry of tail-anchored proteins factor 1)
- GHR (growth hormone receptor)
- GHRHR (growth hormone releasing hormone receptor)
- GNL3L (G protein nucleolar 3 like)
- GPATCH1 (G-patch domain containing 1)
- GTF2H3 (general transcription factor IIH subunit 3)
- GTPBP1 (GTP binding protein 1)
- GYPA (glycophorin A (MNS blood group))
- HDC (histidine decarboxylase)
- HEMK1 (HemK methyltransferase 1, mitochondrial release factors N(5)-glutamine)
- HLA-DRA (major histocompatibility complex, class II, DR alpha)
- HS3ST3A1 (heparan sulfate-glucosamine 3-sulfotransferase 3A1)
- IFT122 (intraflagellar transport 122)
- MYLK (myosin light chain kinase)
- NKAPD1 (NKAP domain containing 1)
- NOP14-AS1 (NOP14 antisense RNA 1)
- NRIP1 (nuclear receptor interacting protein 1)
- NRL (neural retina leucine zipper)
- NUP133 (nucleoporin 133)
- PDGFRA (platelet derived growth factor receptor alpha)
- PLCE1 (phospholipase C epsilon 1)
- PSMB8 (proteasome 20S subunit beta 8)
- PTK2B (protein tyrosine kinase 2 beta)
- PTN (pleiotrophin)
- RAB27A (RAB27A, member RAS oncogene family)
- RFX5 (regulatory factor X5)
- SEC63 (SEC63 protein translocation regulator)
- SH3BP5 (SH3 domain binding protein 5)
- SLC2A6 (solute carrier family 2 member 6)
- STAT3 (signal transducer and activator of transcription 3)
- STIMATE (STIM activating enhancer)
- SYNGR3 (synaptogyrin 3)
- TANK (TRAF family member associated NFKB activator)
- TCP11L1 (t-complex 11 like 1)
- TLCD3A (TLC domain containing 3A)
- TMEM258 (transmembrane protein 258)

Down-regulated or lower (50):
PIGH, MSX1, HAVCR1, PPP1R14B, GNB1, HFE, SEC61A2, LPAR2, COPS8, ASB4, DNASE2, MTCL1, SLC29A1, IPO9, PGRMC1, CDC42, PTPRJ, CCHCR1, APEH, ACAA2, EMX1, PLSCR2, ZSCAN18, DAXX, HSPH1,
COX7B, RFX1, MELK, TAF6, PLEKHH3, NPAS2, ANAPC5, PHC1, ARHGEF18, ASCL1, COX7A2, ZSCAN2, IFT74, CCNA2, SNTB2, IGF2R, RFPL2, COPS7B, ADAM17, TAPBPL, BEX4, KCND3, IFI44L, DTNA, RRN3
